# Mll-Af9 Highlights Ret Rna-Seq Normal GSE71689 1

Organism: Homo sapiens
Source: Enrichr library RNAseq Automatic GEO Signatures Human
Set type: genes differentially expressed between conditions of a GEO RNA-seq study

Up-regulated or higher (250):
NEDD9, MAL, IKZF3, EVL, CST7, CDC42SE1, CD93, HBEGF, ITK, GOLGA7B, CD300E, JDP2, LTA, NLRP1, CD8B, LRP10, LAT, GZMM, ETS1, ZNF831, TNFAIP3, LFNG, TRBJ1-3, RP11-96O20.4, TRBJ1-2,
MGAT4A, RASGRP1, CDKN2D, OR52K3P, CR1, FLT3LG, PAG1, EPHX2, ITPR3, RXRA, PIK3R5, TRAV12-3, ADD3, BCL2L11, LEF1, GPR65, PLAUR, CAMK4, TRBV11-1, FYN, ADAM23, SPOCK2, ENC1, HLA-F, PLXDC1,
AL365273.1, LY9, NPAS2, SAMHD1, TC2N, SLC11A1, TRAV19, NLRC5, SBK1, CD6, PLEKHG3, AAK1, TAGAP, DOCK9, TRBV9, SKAP1, TRAV4, PLCXD2, FGR, FYB1, SLC24A4, RAB30, FCMR, CD96, SLC15A3,
LILRB1, RP11-848G14.5, NELL2, RAB20, CD3G, IL24, EEIG1, TCF7, BCL9L, NAMPT, PGGHG, ITGAL, TRABD2A, SNPH, B4GALT1, MAST3, BICDL1, IL10RA, PLCG1, KIF21B, YPEL3, PLK3, TRAV3, RP11-317B3.2, IL16,
LBH, MAML2, RASSF4, CD48, VCAN, TRAV26-1, TRAV9-2, ARRB2, IFI30, UNC119, TRBC1, SGK1, ABTB1, LYST, INPP4A, CLEC7A, TIAM1, IL32, TRBV24-1, GABARAPL1, CD3D, TRBV7-2, TLR8, LCK, RASA3,
RAB43, RHBDF2, CLEC4E, AXIN2, SAT1, ZAP70, FCGBP, DPP4, TSPAN14, TRBJ1-6, TRAC, TRBJ1-1, NOD2, CYTH1, CYTIP, TRBV14, TYMP, CDC25B, CHMP7, ARG1, SLC2A3, EHBP1L1, DBH, TLR4, TNFRSF1B,
DGKA, AC013264.1, LRRN3, CD3E, RIPOR2, IPCEF1, SGSH, ASIC1, SP140, ALS2CL, SOCS3, IQSEC1, UBASH3A, CBX7, FCN1, SNCA, AKNA, DGKD, CD68, TLR2, CD2, UPP1, MOB3A, GVINP1, C5AR1,
TRAV13-1, SIRPG, RBL2, CTLA4, HBE1, GIMAP4, TTC16, DENND1C, RNF166, LGALS3, ADGRE5, PTPRJ, CD8A, RASGRF2, SIRPB1, WIPI1, ISG20, RASSF5, IGSF9B, IGF2R, CD7, MAN1C1, ITPKB, CXCL16, TRBJ1-4,
TRBV7-9, CCR7, TRAV1-1, AOAH, TRAV8-2, BCL11B, LITAF, TXNIP, TRAV8-4, PLEC, TNFRSF25, IL21R, ITLN1, RCAN3, TRBV20-1, TUBA4A, TOB1, CD86, APBA2, IL7R, TRAV8-6, BTG1, CD5, SIGLEC7, PRKCA,
SLFN5, ITGAX, FCGR2B, TRBV4-3, BCL2A1, CLEC2D, OXNAD1, TMCC3, TRBV15, PXN, ANKRD55, CHD7, LRP1, CXCR4, IL6ST, ARHGEF1, PCED1B, EDAR, SEPTIN1, ITGAM, VIPR1, TRAV29DV5, EPHA4, KDM7A, IRS1

Down-regulated or lower (250):
AADAT, ABCB11, AC004381.6, AC010731.6, AC108938.5, AC110615.1, ACE, ADAM28, ADGRA3, AK3, AMOTL1, ANGPT1, ANKRD28, AOX2P, AOX3P, ARMCX1, ATP6V0A2, B4GALT6, BCAT1, BEND4, BEX1, BIVM, BMAL2, BMP1, BSPRY,
CALCRL, CALN1, CASP2, CBX2, CCDC171, CCNB1IP1, CD109, CD34, CDK6, CDT1, CFH, CHRDL1, CLGN, CMBL, COL5A1, CPNE7, CPT1A, CPXM1, CRACD, CRHBP, CTD-2647E9.1, CTPS2, CXADR, CYB561, CYP7B1,
CYTL1, DAPK1, DEPTOR, DIPK1B, DNAH14, DNAJC12, DOCK1, DPPA4, DPY19L2, DPY19L2P1, DPYSL3, DSG2, DTD1, DYTN, EBPL, EGFEM1P, EHD2, ELAVL4, ELN, EMID1, ENO1P1, FADS1, FADS2, FAM124B, FAM171B,
FAM30B, FBN1, FGD5, FHL1, FLT3, FOXL1, FRMD6, FSCN1, FSTL1, GBP4, GDPD1, GNB3, GOLIM4, GPR173, GPSM1, GRB10, GRIK5, GSTM5, GTF2H2B, GUCY1A1, HACD1, HLF, HMGA2, HOXA10, HOXA3,
HOXA5, HOXA6, HOXA9, HOXB3, HOXB5, HSPD1, HSPG2, HTR1F, IGFBP7, IL18, ISYNA1, ITGA9, JADE3, JAM3, KCNK17, KIAA1549, KIF7, KIT, KLHL23, LDLRAD2, LDOC1, LIMCH1, LRP5, LRP8, LRRC63,
LRRC70, MAP7, MAPK12, MDK, ME3, MECOM, MEIS1, MERTK, MEX3A, MFAP2, MPDZ, MSI2, MTHFD1, MTURN, MUC1, MYCN, MYL6B, MYO5C, NALF2, NBL1, NBPF13P, NDN, NECAB1, NKAIN2, NLGN1,
NLGN2, NPR3, NRIP1, NRSN2, NT5DC2, NUDT10, NUDT11, NYNRIN, PAICS, PALM, PCDH8, PCLO, PDE1A, PDGFC, PDZD2, PDZD8, PGBD1, PHKA1, PKD2, PLCB4, PLEKHA5, PLEKHG4B, PLS3, PPM1H, PRDM11,
PRELID2, PRELID3A, PREX2, PROM1, PRXL2A, PTPN14, PTPRD, PURG, PXDN, QPRT, RAG1, RAPGEF3, RAVER2, RBFOX2, REC8, RNF150, RNF217, ROBO4, RP11-216L13.21, RP11-325P15.1, RPSAP52, RYR3, SAMD13, SCMH1, SCML2,
SCRN1, SERPINE2, SFRP5, SH3BP4, SHANK3, SHF, SLC10A5, SLC39A8, SMARCA1, SMIM24, SMO, SOCS2, SPINK2, ST8SIA6, STAC, STMN1, SULT1C4, SV2A, SYDE1, TCEAL9, TEC, TIE1, TMEM201, TMEM44, TMEM72,
TRIM45, TRO, TTLL6, TWSG1, TXNRD3, UCK2, USP6, VIP, VWDE, VWFP1, WDR49, YWHAG, ZBED3, ZBTB8A, ZNF334, ZNF35, ZNF496, ZNF521, ZNF618, ZNF660, ZNF662, ZNF704, ZNF709, ZNF711, ZSCAN1

Study: GSE71689
